# LJP007 HA1E 24H-AT7867-1.11

Organism: Homo sapiens
Source: Enrichr library LINCS L1000 Chem Pert
Set type: genes differentially expressed after treatment with a drug or compound
Resource: https://clue.io/

Up-regulated or higher (24):
CAMK2N1, CD9, DNAJB6, DNM1, DPP4, ECM1, FLOT1, GNB5, GPX4, ID2, IFRD2, IQGAP1, KANK2, METRN, MMP11, MSRA, NQO1, NR2F1, PXMP2, SCGB2A1, SPOCK1, TENT4A, VDAC1, XIST

Down-regulated or lower (76):
AK4, ANOS1, ASS1, ATF3, CCL19, CCL2, CEP15, CHI3L2, CP, CRIM1, CX3CL1, CXCL13, CXCL14, CXCL9, CYP51A1, DDX3Y, DHCR7, DLK1, DMTF1, EDN1, EGF, EGLN3, EIF5, ELF5, ETS1,
FABP7, FDFT1, FGFBP1, FGFR2, FGFR3, FGG, GADD45A, GBP1, GLIPR1, GPM6B, GPRC5B, GSTM3, GZMK, HLA-DQA1, HMGCS1, HSPA2, IDI1, IGFBP3, IL32, INSIG1, JMJD6, KAZN, KRT23, LDLR, LMCD1,
MLANA, MSMO1, NEDD9, NFKBIA, PAWR, PELI1, PROM1, PTHLH, RCAN1, RND3, RPS4Y1, RRP12, SC5D, SCGB2A2, SERPINE1, SLC7A5, SPINK2, SQLE, TBC1D9, TES, TFRC, TMEM45A, TNFAIP3, TNS1, TOX3,
TUBB2A
